Gene list: Asynchronous Combinatorial Bcl11B Commitment GSE76606 1
Species: Mus musculus
Database: Enrichr library RNAseq Automatic GEO Signatures Mouse
Study: GSE76606
Set type: genes differentially expressed between conditions of a GEO RNA-seq study

Up-regulated or higher (250):
Zfp955b, Ddx25, Zfp989, Gm13394, Tmem8b, Klf7, Sh2d1b1, Frs3, Cdh23, Gm10247, Pear1, Itgam, Gm10108, Pi16, Gm15549, Matk, Gm14173, Dok3, Gm15501, Lair1, Gm4149, Slc29a2, Ranbp17, Ninj1, Plek,
Samhd1, Ncf1, Dync2i1, Tmem273, Rps15a-ps7, Gm12161, Rpl30-ps11, Wdfy3, Gm12419, H2ac22, Spns2, AB124611, Adap1, Idi1-ps1, Tbx19, Csf1r, Nod1, Grk3, Cdc42ep4, H2ac1, Tspan3, Pglyrp1, Fasl, Phka2, Adcy9,
Tcp11l2, Dock7, Bex6, Prtn3, Rhob, Anxa11, Gm13772, Arhgap6, Gm14117, Pih1d2, Gmpr, Tyrobp, Timcc-ps1, Slc66a2, Rpl19-ps4, Gm15163, Gm13611, Gm5857, Cd34, Rpl37, Nat8l, Gm7729, Gm9104, Gm3436, Ccl9,
Gm4819, P2rx1, Slc36a4, Gm15459, Ptger3, Prodh, Tal1, Mpo, Tmem119, Htra3, Rpl3-ps2, Zfp963, Zfp930, Rplp0-ps1, Gm13135, Cgas, Zfp296, Gm8451, Rftn2, Myct1, Ltc4s, Itgb7, Tspan4, Gm17709, Tgm2,
Gm14044, 9030619P08Rik, Gm11285, Rps27a-ps2, Rab31, Pak1, Pla2g4a, Ltbr, Tlr4, Rasal1, Ryr1, Gm9790, Gm14322, Vma21-ps, Klrk1, Zfp971, Angpt1, Gm14251, Sorl1, Ogfrl1, St6galnac4, Ffar2, Ncs1, Myo1c, Acad12,
Gsn, Pkd2l1, Eng, Gm15710, Ca2, Snx31, Bag3, Fig4, Cd44, Gm8894, Gm13092, Gm15428, Psenen-ps, Eeig2, Gm9234, Hdac5, Ncf2, Csgalnact2, Tbc1d16, Tcea1-ps1, Cyp26b1, Lyn, Plpp2, Chn2, Gfod1,
Neurl3, AC133103.1, Spi1, Ttyh2, Gm14414, Scin, Ap2m1-ps, Tspear, Amd-ps3, Kcng1, Gzmb, Bcl11a, Pik3ap1, Dpf1, Scube3, Gm13597, Kcnk12, Naip2, Gm10232, Tmem121b, Gm8181, Gm9970, Exoc3l2, Nrarp, Icam4,
Gm5422, Mtcl2, Kalrn, Sestd1, Gm13039, Siglecf, Elob, Gm10221, Cd300c, Gm9703, 8030474K03Rik, Gm8203, Cd200r1, Peli2, Bambi, Ybx1-ps2, Ndufa11b, Myo7a, 2300009A05Rik, Gm15427, Slco3a1, Srxn1, Smyd2, Rpl17-ps8, Smim10l2a,
Ccdc7b, Dennd2c, Gamt, Gm10269, Pomt2, Il31ra, Pla2g15, Tmprss4, Pde4a, Ctsg, Rpl13-ps6, Mef2c, Nr0b2, Gm14388, Atp2b4, Rps16-ps2, Rbpms2, Rnf149, Gm6161, Gm4294, Rpl30-ps9, Slc2a6, Chit1, Gm6254, Myh14,
Spta1, Pygl, Rap1gap2, Styx, Hs1bp3, Gm6750, Itgax, Lrp1, Gfi1b, Irak4, Adam15, Lst1, Adam1a, Npl, Idh2, Ndufb8, Selenok-ps8, Plxnb2, Gvin-ps3, Ntaq1, Sirpa, Kif13a, Tnfsf14, Fcgr3, Klhl8

Down-regulated or lower (250):
Mst1r, Pdzd2, Gm2026, C1galt1, Nqo1, Cald1, Gm9762, Bach2, Gm21854, Myh10, Flt3, Ccnb1, Fmnl2, Chchd7, Rag1, Mcub, Phc3, Ccn5, Stk39, Efcab8, Wfs1, Morc1, Cdca2, Setbp1, Gbp4,
Gvin2, Crim1, Inpp4b, Adamts9, Gpsm3, Xcr1, Retnlb, Clmp, Ptgfrn, Rbfox2, Ehd2, Emp1, Gbp6, Nuf2, Rras2, Ifngr2, Card6, Dkk3, Adgrd1, Cd3e, Gm12033, Gprin3, Fzd4, Slc35b4, Slc30a4,
Adora2a, Gm6335, Pdcd1, Cysltr1, Rilpl1, Mpv17l, Cdca8, Foxo1, Il21r, Cox5b-ps, Nck2, St8sia1, Ppt1, Bgn, Itk, Gm2606, Cxcl12, Lix1, Cpe, Bcl11b, 2510009E07Rik, Rag2, Armcx4, E2f5, Gm13260,
Slc5a9, Psrc1, Gm13237, Hmmr, Kbtbd11, Asic3, Galnt3, Prelp, Milr1, Magoh, Olfml2b, Amd2, Socs2, Pld4, Cog6, Tmem243, Cd3d, Trdc, Gpr18, Cadm4, H2-Oa, Gm525, Eef1akmt3, Snrpd3, Dclk1,
Cavin3, Gbp8, Zfp968, Slc37a3, Ect2, Camk2a, Acox2, Sparc, Akr1c13, Rspo2, Tpx2, Man1a, Sh2d2a, Tgfbr3, Rpl9-ps6, Cdc25b, Endou, Ifngr1, Ryk, Nsg2, Bub1b, Evl, Hsd11b1, Adamts6, Birc5,
Fsd1l, Lox, Cd247, C3, Gm2541, Sorbs2, RP23-74O12.8, Gm6807, Havcr2, Rgcc, Rbm47, Epcam, Dnai4, Ctla4, Nmnat2, Tnfrsf9, Spata6, Prc1, Camk2d, Glp1r, GM13225, AK010878, Lat, Ighm, Rasgrp1,
Gm4374, Ptx3, Degs2, Gas6, Sgpl1, Arhgap19, Col1a2, Gm9027, Col15a1, Cobll1, Gm10343, Ccn1, Insl3, Ptprf, Nrp1, Spp1, Ube2c, Adgre5, Mme, Ssx2ip, Zfp658, Prnp, Tmsb10, Gfra1, Kpna2,
Ets1, Thy1, Rpl23a, Etv5, Lipg, B4galt1, Glcci1, D630039A03Rik, Dock9, Gm10073, Gm42957, Rapgef3, Casp6, Nek2, Fam169b, Cd53, Akr1c12, Tmtc2, Piwil4, Ly9, Thrb, Cep55, Zfp101, Gpsm2, Klrg2,
Nusap1, Cd3g, Gm5830, Gnrh1, Gm9806, Pmp22, Ncaph, Tubb3, Ndrg1, Gm6039, Col3a1, Lig4, P2ry10, Slc66a3, Rps26-ps1, Jag1, Dntt, Il7r, Smarcd3, Jazf1, Col4a1, Cdk1, Mpzl2, Tshz2, Fam20a,
Prkca, Lef1, Trim36, Lgals1, Kif18a, Pmepa1, Kif2c, Zan, Arpp21, Zfp709, Scart1, Cbx3-ps7, Tspan2, Plin3, Adcy6, Nhsl1, Cyp1b1, Slc16a5, Cenpf, Sh3bp5, Drc1, Aurka, Pakap, Art4, Adrb2
